Organism: Homo sapiens
Source: Harmonizome dataset Carcinogenome Chemical Perturbation Carcinogenicity Signatures
Set type: small molecule perturbation
Association: gene-small molecule perturbation associations by differential expression of gene following small molecule perturbation
Measurement: gene expression by L1000 assay

Increased expression (26):
- ABCC5 (ATP binding cassette subfamily C member 5)
- CCL2 (C-C motif chemokine ligand 2)
- DYRK3 (dual specificity tyrosine phosphorylation regulated kinase 3)
- CXCL2 (C-X-C motif chemokine ligand 2)
- SYNE2 (spectrin repeat containing nuclear envelope protein 2)
- CSK (C-terminal Src kinase)
- TREM1 (triggering receptor expressed on myeloid cells 1)
- LOC122526780 (uncharacterized LOC122526780)
- MCOLN1 (mucolipin TRP cation channel 1)
- PPARG (peroxisome proliferator activated receptor gamma)
- SSBP2 (single stranded DNA binding protein 2)
- CYCS (cytochrome c, somatic)
- CHN1 (chimerin 1)
- TIAM1 (TIAM Rac1 associated GEF 1)
- GPATCH8 (G-patch domain containing 8)
- ABHD4 (abhydrolase domain containing 4, N-acyl phospholipase B)
- WHR1 (winged helix repair factor 1)
- LOXL1 (lysyl oxidase like 1)
- SKIC2 (SKI2 subunit of superkiller complex)
- JADE2 (jade family PHD finger 2)
- DDX42 (DEAD-box helicase 42)
- HLA-DRA (major histocompatibility complex, class II, DR alpha)
- CHEK2 (checkpoint kinase 2)
- CCL18 (C-C motif chemokine ligand 18)
- RAB3IL1 (RAB3A interacting protein like 1)
- RBKS (ribokinase)

Decreased expression (31):
IARS2, CDC20, DHRS7, AZGP1, SUPV3L1, DERA, NR2F6, CCNB2, CWH43, SLC35F2, GNA11, LOC124907782, NAALADL1, GRIA4, GPR68, LSM5, ARID5B, CXCL11, NGRN, NTRK1, ANKRD40CL, MAP4K4, POU3F3, FOXB1, CLEC2D,
RALA, GSC2, HSD11B2, NEUROG2, SCRT1, H1-1

Set: CRCGN011_HEPG2_24H:D15
geranyl acetate 9.9 um perturbation at 24 h in HEPG2 (Carcinogenome)
